Organism: Homo sapiens
Source: Enrichr library LINCS L1000 Chem Pert
Set type: genes differentially expressed after treatment with a drug or compound
Resource: https://clue.io/

Up-regulated or higher (39):
ADA, ATG101, CAMK2N1, CCDC86, CEP15, CIAO3, CXCL11, CXCL13, CXCL9, EGFL6, EIF5A, FAM13A, FYB1, HPCAL1, KRT19, KRT8, LPAR6, MAGEB2, MAL, MAPKAPK3, MCOLN1, MMP1, MSMB, NEBL, NGRN,
PIK3C2B, RTN2, S100A12, S100A9, S100P, SLC39A8, SLC6A8, SPRED2, TACC2, TBX3, TPD52, VEGFA, WWP1, XIST

Down-regulated or lower (29):
ECI2, SERPINA3, SERPINE2, F3, PACSIN3, LGR5, DDX3Y, EPHA3, RPS4Y1, PODXL, RPL36, LRRC17, S100A2, STAT3, RAB40B, SPINK2, ABAT, ADAMTS1, IGFBP2, SFRP1, EIF5A, GSTP1, KDM5D, OXA1L, LRIG1,
SEL1L3, EIF1AY, UGT2B28, HMGCS2

Gene set: LJP007 HA1E 24H-FR-180204-1.11
